Proglumide_Hs 766T
Homo sapiens, Harmonizome dataset Tahoe Therapeutics Tahoe 100M Perturbation Atlas

Proglumide perturbation in Hs 766T cell line (Tahoe Therapeutics)

Set type: drug perturbation
Association: gene-drug perturbation associations by differential expression of gene following drug perturbation
Measurement: gene expression by RNA-seq

Increased expression (100):
PDLIM5, VCL, CLU, HERC4, LMO7, ALCAM, TIMP3, PHLDB2, PALM2AKAP2, NRIP1, MTSS1, LRRFIP1, ST3GAL6, SLC35F3, AKAP9, MINDY2, ITGA2, FOXO1, ATP2B4, LAMC2, PLS3, RPS6KA3, ZCCHC7, TMF1, LUZP1,
RAI14, RASAL2, PTPN1, ITSN1, MICAL2, TXNIP, BZW1, EGR1, ITPRID2, RCOR1, CDKN2A, PHF3, ABI3BP, VMP1, GOLGB1, PICALM, PALLD, RARS1, TMEM165, FN1, CDK13, DSPP, IQCJ-SCHIP1, KIF16B, PTPRB,
AKAP13, UACA, DUSP5, WASF2, NLRP1, FNIP1, MEF2A, LIMA1, P4HA1, BCL2L1, COPB1, NAB1, ZFC3H1, SEC31A, SLC17A5, PDGFB, DHFR, TMEM41B, RPL21, NCEH1, ARFGEF3, DSG2, C4BPB, PLEKHM1, IQGAP1,
LOXL2, PPIP5K2, FBXO11, BMAL2, YOD1, GOLGA2, CAPRIN2, EGFR, CEP95, HADHA, DOCK5, STAT3, NBEAL1, TSPAN5, BLZF1, NECTIN2, WNT2B, SLCO1B3, MICU1, ZFP36, CREB1, FRMD6, TUT7, DHX34, RABGEF1

Decreased expression (100):
- TMSB10 (thymosin beta 10)
- POTEF (POTE ankyrin domain family member F)
- ENO1 (enolase 1)
- FLNB (filamin B)
- LOC112694756 (uncharaterized LOC112694756)
- APLP2 (amyloid beta precursor like protein 2)
- GAPDH (glyceraldehyde-3-phosphate dehydrogenase)
- PLEC (plectin)
- KRT17 (keratin 17)
- UBC (ubiquitin C)
- PKM (pyruvate kinase M1/2)
- AHNAK (AHNAK nucleoprotein)
- LMNA (lamin A/C)
- ACTN4 (actinin alpha 4)
- FLNA (filamin A)
- RPS21 (ribosomal protein S21)
- MYH9 (myosin heavy chain 9)
- NAMPT (nicotinamide phosphoribosyltransferase)
- PTMA (prothymosin alpha)
- MYOF (myoferlin)
- LDHA (lactate dehydrogenase A)
- FOXP1 (forkhead box P1)
- EEF2 (eukaryotic translation elongation factor 2)
- TMSB4X (thymosin beta 4 X-linked)
- NDRG1 (N-myc downstream regulated 1)
- PTK2 (protein tyrosine kinase 2)
- ASPH (aspartate beta-hydroxylase)
- RPLP1 (ribosomal protein lateral stalk subunit P1)
- TXNRD1 (thioredoxin reductase 1)
- CD44 (CD44 molecule (IN blood group))
- RPS8 (ribosomal protein S8)
- TGM2 (transglutaminase 2)
- TOP1 (DNA topoisomerase I)
- GRB10 (growth factor receptor bound protein 10)
- HSPA5 (heat shock protein family A (Hsp70) member 5)
- RPS27A (ribosomal protein S27a)
- YBX1 (Y-box binding protein 1)
- RPL23 (ribosomal protein L23)
- SLCO4A1 (solute carrier organic anion transporter family member 4A1)
- B2M (beta-2-microglobulin)
- TPT1 (tumor protein, translationally-controlled 1)
- ALDH3A1 (aldehyde dehydrogenase 3 family member A1)
- HNRNPA2B1 (heterogeneous nuclear ribonucleoprotein A2/B1)
- PGK1 (phosphoglycerate kinase 1)
- ITGA6 (integrin subunit alpha 6)
- CEMIP (cell migration inducing hyaluronidase 1)
- RPS3 (ribosomal protein S3)
- RPLP2 (ribosomal protein lateral stalk subunit P2)
- ANXA1 (annexin A1)
- S100A10 (S100 calcium binding protein A10)
- ERO1A (endoplasmic reticulum oxidoreductase 1 alpha)
- SULF2 (sulfatase 2)
- SLC38A2 (solute carrier family 38 member 2)
- DPYD (dihydropyrimidine dehydrogenase)
- RBM39 (RNA binding motif protein 39)
- ANXA2 (annexin A2)
- KRT6A (keratin 6A)
- SMAD3 (SMAD family member 3)
- MT2A (metallothionein 2A)
- HSPA9 (heat shock protein family A (Hsp70) member 9)
- SLC2A1 (solute carrier family 2 member 1)
- MYO10 (myosin X)
- MATR3 (matrin 3)
- EIF4A1 (eukaryotic translation initiation factor 4A1)
- YWHAB (tyrosine 3-monooxygenase/tryptophan 5-monooxygenase activation protein beta)
- HSP90AA1 (heat shock protein 90 alpha family class A member 1)
- LAMA5 (laminin subunit alpha 5)
- RPL11 (ribosomal protein L11)
- CANX (calnexin)
- PCBP2 (poly(rC) binding protein 2)
- HSD17B2 (hydroxysteroid 17-beta dehydrogenase 2)
- RPL8 (ribosomal protein L8)
- JAG1 (jagged canonical Notch ligand 1)
- HSP90AB1 (heat shock protein 90 alpha family class B member 1)
- IFITM3 (interferon induced transmembrane protein 3)
- RPL37 (ribosomal protein L37)
- EPHA2 (EPH receptor A2)
- HLA-B (major histocompatibility complex, class I, B)
- HSP90B1 (heat shock protein 90 beta family member 1)
- DSTN (destrin, actin depolymerizing factor)
- RPS19 (ribosomal protein S19)
- PFN1 (profilin 1)
- MBNL2 (muscleblind like splicing regulator 2)
- RPS13 (ribosomal protein S13)
- RPL37A (ribosomal protein L37a)
- NAP1L1 (nucleosome assembly protein 1 like 1)
- PODXL (podocalyxin like)
- HSPD1 (heat shock protein family D (Hsp60) member 1)
- MARCKS (myristoylated alanine rich protein kinase C substrate)
- PRKDC (protein kinase, DNA-activated, catalytic subunit)
- ITGB4 (integrin subunit beta 4)
- DHRS3 (dehydrogenase/reductase 3)
- RPL5 (ribosomal protein L5)
- EMP1 (epithelial membrane protein 1)
- GATA6 (GATA binding protein 6)
- KDM3A (lysine demethylase 3A)
- KIAA1217 (KIAA1217)
- RPL9 (ribosomal protein L9)
- ZNFX1 (zinc finger NFX1-type containing 1)
- HNRNPH1 (heterogeneous nuclear ribonucleoprotein H1)
